Gene set: CPC006 U937 6H-vorinostat-10.0
Species: Homo sapiens
Database: Enrichr library LINCS L1000 Chem Pert
Set type: genes differentially expressed after treatment with a drug or compound
Resource: https://clue.io/

Up-regulated or higher (166):
TAF7L, ARHGAP28, ARHGAP22, CPNE6, ADAMTS7, C14orf93, PAK4, PHKA1, ARIH1, CXCR5, ADSL, EPS8L1, BTF3, APOF, CD3E, DNAH3, ALDH7A1, AKAP9, AMHR2, CD33, SKIC8, NUDT9, PIN1P1, MTERF3, JAG2,
CARMIL1, PTK2B, NR0B1, DSG2, CREG1, CCNA1, APOE, FGF8, CAPRIN1, ARHGAP19, ZSCAN12, NUBP2, ZRSR2, GADD45A, AP1S1, HUS1, PGM1, HIC2, FBXO24, TAF4, NR0B2, BABAM2, ZPBP, ABCA5, MEAK7,
GCLC, CTBP2, CA12, DKK3, ALDH1A2, AFP, CA3, NAXD, EHD4, COPS7B, COPS8, C1QB, ADAM17, ZNRF4, PLS1, C1orf35, HSPH1, CYP2U1, C6orf120, DMAC2, DTL, NSUN5, CAPG, IGHM, CDKN2A,
GP2, MAP3K4, FERMT2, GSTM1, EXOSC4, DUSP22, ENDOU, WWC2, BTD, AURKB, CAPN9, CPN2, CHRNA2, ABCA6, DKFZP434A062, IFT122, ACSBG1, RASA1, GOLGA1, CASKIN2, PTPRC, CMA1, FUT1, PAGR1, CHMP4A,
CLASP2, CA5BP1, CTSE, CASQ2, FZD9, LEPR, ESRRA, ZP2, CCKAR, FAM182B, AKR1A1, BIRC2, ACTL7A, MPZL1, ALG12, ARHGEF18, FMO5, ABR, C1QA, MAP7D1, ISOC1, NFIB, RETREG2, IFNGR1, POU3F2,
AHCYL2, CXCL3, NCR3, C10orf95, HSPA1L, CXCR6, CCND2, CCKBR, AMDHD2, CPOX, JMJD7, CUL4B, WASHC3, TTC23, ELP4, COPZ1, ING1, MAP2K2, FOXC2, DAPK1, STUM, ATXN2L, ZNHIT1, BTN2A2, CCL18,
FRS2, ZNF84, AGO1, CD8B, NUDCD3, CCDC6, RELB, ACAA2, ZNF839, CHRNG, GTF2H3, CCDC144A, HUNK, PTPN21, ANKRA2, ZNF93

Down-regulated or lower (102):
- ABHD6 (abhydrolase domain containing 6, acylglycerol lipase)
- ACTR2 (actin related protein 2)
- ACYP2 (acylphosphatase 2)
- APOBEC3F (apolipoprotein B mRNA editing enzyme catalytic subunit 3F)
- ARF1 (ARF GTPase 1)
- ARHGAP44 (Rho GTPase activating protein 44)
- ARID4B (AT-rich interaction domain 4B)
- ARL6IP4 (ARF like GTPase 6 interacting protein 4)
- ASB9 (ankyrin repeat and SOCS box containing 9)
- ASGR1 (asialoglycoprotein receptor 1)
- ASMT (acetylserotonin O-methyltransferase)
- ATP6V1D (ATPase H+ transporting V1 subunit D)
- BCAN (brevican)
- BECN1 (beclin 1)
- BMP1 (bone morphogenetic protein 1)
- BOP1 (BOP1 ribosomal biogenesis factor)
- BST1 (bone marrow stromal cell antigen 1)
- C9 (complement C9)
- CASP2 (caspase 2)
- CASP3 (caspase 3)
- CD40 (CD40 molecule)
- CDC45 (cell division cycle 45)
- CDK6 (cyclin dependent kinase 6)
- CDT1 (chromatin licensing and DNA replication factor 1)
- CISD1 (CDGSH iron sulfur domain 1)
- CLDN7 (claudin 7)
- CLIC3 (CLIC family member 3)
- COL8A1 (collagen type VIII alpha 1 chain)
- COX5B (cytochrome c oxidase subunit 5B)
- CRLF2 (cytokine receptor like factor 2)
- CROCC (ciliary rootlet coiled-coil, rootletin)
- CSPG5 (chondroitin sulfate proteoglycan 5)
- CYP1A1 (cytochrome P450 family 1 subfamily A member 1)
- DAXX (death domain associated protein)
- DDX3X (DEAD-box helicase 3 X-linked)
- DHRS2 (dehydrogenase/reductase 2)
- DMAC2L (distal membrane arm assembly component 2 like)
- DNAH17 (dynein axonemal heavy chain 17)
- DNAJC4 (DnaJ heat shock protein family (Hsp40) member C4)
- DOCK6 (dedicator of cytokinesis 6)
- DOCK9 (dedicator of cytokinesis 9)
- DPF2 (double PHD fingers 2)
- DPP6 (dipeptidyl peptidase like 6)
- DPYSL4 (dihydropyrimidinase like 4)
- DUSP4 (dual specificity phosphatase 4)
- EFCAB14 (EF-hand calcium binding domain 14)
- EIF4A1 (eukaryotic translation initiation factor 4A1)
- EXO5 (exonuclease 5)
- FAM13A (family with sequence similarity 13 member A)
- FBN1 (fibrillin 1)
- FEV (FEV transcription factor, ETS family member)
- FGA (fibrinogen alpha chain)
- FHL3 (four and a half LIM domains 3)
- FPGT (fucose-1-phosphate guanylyltransferase)
- GABRA2 (gamma-aminobutyric acid type A receptor subunit alpha2)
- GATA3 (GATA binding protein 3)
- GBX1 (gastrulation brain homeobox 1)
- GLOD4 (glyoxalase domain containing 4)
- GM2A (ganglioside GM2 activator)
- GNG11 (G protein subunit gamma 11)
- GPR137 (G protein-coupled receptor 137)
- H3C8 (H3 clustered histone 8)
- HHEX (hematopoietically expressed homeobox)
- HILPDA (hypoxia inducible lipid droplet associated)
- HMG20B (high mobility group 20B)
- HNRNPA3 (heterogeneous nuclear ribonucleoprotein A3)
- HNRNPA3P1 (heterogeneous nuclear ribonucleoprotein A3 pseudogene 1)
- HSF1 (heat shock transcription factor 1)
- HSPA1A (heat shock protein family A (Hsp70) member 1A)
- HUS1 (HUS1 checkpoint clamp component)
- IER3IP1 (immediate early response 3 interacting protein 1)
- JMJD6 (jumonji domain containing 6, arginine demethylase and lysine hydroxylase)
- KHDC4 (KH domain containing 4, pre-mRNA splicing factor)
- LRRC15 (leucine rich repeat containing 15)
- MAPKAPK2 (MAPK activated protein kinase 2)
- MBNL1 (muscleblind like splicing regulator 1)
- MNAT1 (MNAT1 component of CDK activating kinase)
- NIPSNAP1 (nipsnap homolog 1)
- NQO2 (N-ribosyldihydronicotinamide:quinone dehydrogenase 2)
- NUS1P3 (NUS1 pseudogene 3)
- OPLAH (5-oxoprolinase, ATP-hydrolysing)
- OR2W1 (olfactory receptor family 2 subfamily W member 1)
- OXA1L (OXA1L mitochondrial inner membrane insertase)
- PCM1 (pericentriolar material 1)
- PPP2R3C (protein phosphatase 2 regulatory subunit B''gamma)
- PTGER4 (prostaglandin E receptor 4)
- PTPRK (protein tyrosine phosphatase receptor type K)
- RAB21 (RAB21, member RAS oncogene family)
- RBM48 (RNA binding motif protein 48)
- RBMS1 (RNA binding motif single stranded interacting protein 1)
- RECK (reversion inducing cysteine rich protein with kazal motifs)
- RFX5 (regulatory factor X5)
- RNMT (RNA guanine-7 methyltransferase)
- SGCB (sarcoglycan beta)
- SMNDC1 (survival motor neuron domain containing 1)
- SOX11 (SRY-box transcription factor 11)
- TMEM97 (transmembrane protein 97)
- TSPAN3 (tetraspanin 3)
- TUBB6 (tubulin beta 6 class V)
- UBE3C (ubiquitin protein ligase E3C)
- WDR83OS (WD repeat domain 83 opposite strand)
- XBP1 (X-box binding protein 1)
